Organism: Homo sapiens
Source: Enrichr library Sciplex Drug Perturbation Signatures 2025
Set type: genes differentially expressed after treatment with a drug or compound
Resource: https://jaspar.elixir.no/

Up-regulated or higher (500):
WIPI1, KCNT2, CP, CNTN1, ARFGEF2, PCDHB16, NINL, PACS1, RPRD2, KIRREL3, NAPEPLD, EPB41, KCNK5, NPAS2, CAPN8, TBC1D5, EPS15, OPTN, GPRC5A, MRTFA, CTSB, HGS, AVL9, CLIP4, DNAAF9,
FAR1, SARAF, DRAM1, CACNG8, ULK1, APTX, GCLM, MRTFB, RNF19A, WRN, EGLN1, CPEB2, B4GALT1, ANKS1B, ABHD2, MPZL1, MAP3K1, CYP24A1, UBE2H, SEL1L3, RAP1B, HIP1, CHD9, DUSP5, ZNF212,
ARHGAP32, ZFP64, NUFIP2, HSPA9, BMPR1B, RBFOX3, SLIT3, SHANK2, HERC4, RAB11FIP1, ANKRD30A, IGFBP7, SKIL, BRWD1, EGFR, TXN2, MGLL, CPEB4, LURAP1L, FYCO1, AVPI1, FRMD5, FCGBP, TRPC1, MFSD11,
THSD4, FBXL7, ST3GAL6, TAOK3, ZKSCAN1, SLC38A1, EPB41L4A, C5, ESCO1, USP54, KIFC3, ZC3HAV1, SCO1, ITGAV, MBNL2, EIF4A1, CCNY, RPAP2, APBB2, CRLF3, AKR1C1, FOSB, LGALS12, SLC5A11, BMERB1,
ARL15, TIPARP, SLC7A11, MAML3, ZBTB20, SCAMP5, PMEPA1, BAZ2A, SETBP1, RNF115, ARRB1, FBXO33, DNM1, SAMD12, RHOBTB3, LINGO2, PAQR5, SIRT2, RIOK3, SLC35F3, BANP, OXR1, PLEKHA5, GNE, USP53,
MTA3, TMEM41B, HGD, MEGF9, TFPI, CARMIL1, CYB5B, APP, SOX9, TSC22D1, CCNL1, RNF145, TPD52L1, FBXL17, CAMKMT, KDM7A, COL4A3, PARN, KCTD1, ZFYVE9, ARHGAP24, MITF, UGDH, ZDHHC7, POLG2,
NFAT5, ETFA, SPAG1, ZFAND4, GULP1, HIF1A, MORF4L2, SNX8, TGFBR3, NECTIN2, KLF7, ALDH1A1, KANK1, NEDD4, MIB1, FANCL, SAP130, SEC24A, PLCB1, PLCE1, CEP126, LSM14A, PLD5, VEZT, ELMO1,
CACNA1D, RGS17, TNRC6B, ERRFI1, FOSL1, DICER1, CLSTN1, XIAP, AUTS2, ZSWIM7, ZNF609, STYXL1, CCDC92, NQO1, SCN9A, AKAP6, TXNRD1, IFT54, CHCHD3, YWHAZ, ADCY9, LPP, TPCN1, MICU2, CNKSR3,
NKTR, CRTAP, PXDN, SPATS2, BTAF1, TNS3, SLC4A7, SPECC1, BCAS3, TANC2, POC1B, FRMD3, RHEB, LRRK2, IWS1, DCAF10, SLC27A2, TNFRSF10B, TACC1, PSEN1, STAT3, GJD3, MSI2, GON4L, TOP6BL,
FRY, ALPK2, FER, CYSTM1, EPHX1, MTCH2, SLC7A6, NCOA6, AKAP13, GLS2, PILRA, CPNE4, EYA4, COL4A5, TPM1, SPATA6L, BNIP3L, TBC1D4, TBK1, SYBU, SYTL2, TRAPPC9, LRMDA, ERN1, CAPN2,
TGIF1, HDAC4, HOMER2, SKAP2, LTBP4, PTPRK, PLPP1, CEACAM19, SSH2, TMEM156, EPB41L1, LARS1, STAM2, PHF21A, NRG1, RSRC2, ACACA, ABCC4, ANKRD26, PHLPP1, UACA, SESTD1, ETF1, MDM2, ATP6V0A1,
PNPLA8, RECK, PSME4, FAF1, DHX34, ATXN1, PARD3B, LNX1, ABLIM1, PPARG, FDPS, RRP12, LIPH, NR6A1, ZNF3, GEN1, MAP3K2, KLHL24, TRMT1L, ZMYND11, PCDH9, SQSTM1, AKR1B10, TANK, TNFSF15,
DIP2B, TRAM1, CNNM1, ANK3, MCTP1, UBASH3B, NIPA1, RBM41, MACROD2, SOS1, ITGA3, ARHGAP5, MUC13, XPR1, DSTN, N4BP2L2, SHLD1, ESYT2, SLC38A2, CNTNAP3B, NCEH1, RSPH3, ARHGAP18, NEK9, VSIG10,
CLIC4, EPHA2, FRMD8, ST6GAL1, CYTH3, ABCC3, METTL15, TOM1L2, HERC2, ZFP36L1, AKR1B1, SREBF2, LTBR, TSEN2, ITGB4, GOLM1, PTGS2, RIN2, BAX, PTPRJ, SLC35E3, LNPK, HEATR5A, SMIM14, RAPH1,
PTGR1, IRAK2, LHFPL2, MAML2, USP15, FHIT, RORA, ARID2, PATJ, ARFGEF3, SGMS1, JUP, ATP10A, FMNL2, PGRMC2, NCOA1, SERPINE1, TPST1, NR4A1, PTBP3, WWOX, NAB1, DOCK4, KLF6, GALM,
EHBP1, ATE1, IQSEC2, CYRIB, SDCCAG8, SVIL, CEACAM1, TBL1X, THSD7A, VGLL4, PHYKPL, BICDL1, FN1, BCL2L1, CTSL, ZBTB35, SOD2, SLC2A13, ARB2A, GIT1, ABL2, TMC5, SGCD, GRB14, ETV3,
ARF4, EXOC6B, AHCYL2, ENOSF1, NHSL1, RBPJ, PRKCI, MAGI2, LRSAM1, BCL11B, EPDR1, BTBD9, CDR2, IDI1, UTP14A, TMPRSS4, VASP, FGD6, NIPBL, SMOC1, ATG10, IQGAP2, GTF3C1, USP34, NBR1,
PCMTD1, PITPNM2, MKLN1, UBA3, GDF15, PLCXD3, CDH17, CUX1, ARHGEF3, NR1D2, AFF1, STAT6, UTRN, LDLRAD4, CYTH1, SRGAP1, SYT1, CTPS1, USP4, EMSY, YAP1, RBM39, ITGB5, CLIP2, ALG13,
TPM4, HERC1, PON2, COPA, EIF4G3, MLF1, ARHGAP9, SUPT6H, ATOSA, OFD1, MAP2K5, TM4SF20, NEBL, OSGIN2, CHD1L, GALNT10, TCP11L1, WAC, GABARAPL1, VAV3, CCND3, SLC25A43, RTN4, PARD3, LRBA,
DAPK1, CARHSP1, SLC20A1, MTHFD1L, SLC25A21, SH3PXD2A, MYO6, LRRFIP1, MYH9, TBC1D8, RBMS2, RAB31, IGF2BP2, GRB10, LATS2, BLTP3A, ATP1B1, RABGAP1L, HSD17B14, AFF4, LTA4H, OPHN1, TAF15, ITGA10, FHL2

Down-regulated or lower (500):
RAB2A, FSTL4, UBA2, MYO19, AHNAK, RPS8, BRCA1, EFNA5, LBR, AGAP1, ABCC2, B4GALT5, ZRANB3, PBX1, DIAPH3, EIF5AL1, PPIB, LARP4B, PKP4, ANKRD11, FLVCR1, RABL6, USP7, PDE3A, ANXA1,
WWTR1, CATSPERB, TKT, ADGRG6, BSG, VMP1, PSMD8, KIAA1958, USP9X, PDE4D, KIF14, RPS19, ANXA2, ARID1A, CACNA2D1, NLN, TRAP1, EPB41L5, POLA1, PTDSS1, PITPNC1, BDP1, YWHAE, COP1, AP2B1,
COMMD1, LIMCH1, PUM1, IGFBP3, ITGB1, GPCPD1, RPL5, FOXK2, TK1, PTPN11, CSGALNACT1, RPLP0, KIF5B, CCAR1, ATXN2, PTPRF, RNF216, MLLT3, DCBLD2, BRI3BP, UGGT1, MAGI3, KIF1B, TPI1, CAPZB,
CSE1L, CANX, BBX, CA12, LARP1, BRCA2, ACBD3, LARGE1, RPL37A, PRKCA, TRIM28, RPS3, DSPP, RFX7, WDR62, TUBA1B, USP8, GCN1, MAGT1, STIP1, MAP3K20, CEBPZ, COX8A, RPL18, SLC12A2,
RCOR1, PFN1, HSPD1, MGST1, GPBP1, ACSL3, HNRNPC, TPX2, ANP32B, AGPAT5, SMIM44, WDR43, PCM1, CBX5, VDAC2, HSP90AA1, ALDH3A1, DHDDS, CLIP1, CAMK1D, CPLX2, NCOR2, ZNRF3, BRAF, KIF4A,
RDX, SHTN1, SCAF11, KIF22, KTN1, AP3B1, RASSF3, FLNA, LASP1, FTL, RPL13A, CENPE, ATP6V0E1, ECPAS, SH3RF1, SCD, TUBB, HJURP, PTMS, SIPA1L3, NUCKS1, AP1S3, POLK, TAGLN2, SRRM1,
MPHOSPH9, MTUS1, NRP1, YY1, BASP1, SERBP1, FANCI, EML4, GPHN, NTRK3, MYO9A, TRPM7, MAP1B, KPNA6, EPC1, NRF1, ANKIB1, EIF4G1, CTCF, NF1, PPP2R5C, HM13, SMAD3, PSMD7, AKAP12,
CENPK, THRAP3, DMXL1, AKR1C2, CENPF, EP300, MLEC, CEP350, NDUFB10, ACTN4, KMT2C, DDX52, ZSWIM6, KIAA0232, TACC3, MCM4, SLC19A1, KDELR1, GLIS3, ATP1B3, CPPED1, SIMC1, MELK, CCNI, RAB10,
LGR4, DKK1, ATG7, EFTUD2, ENO1, MYO1B, JAK1, AURKA, CRIM1, LIN9, STIL, PDE10A, PRKDC, KYNU, ACTR2, NAP1L1, SPTBN1, DNAJC1, MORC4, MYO18A, PKM, DENND1A, PRC1, UBL4A, ATP2B1,
MYO1E, WDR11, DST, TASOR2, CTNNA1, ARHGAP35, KRT18, RAB27B, CCT3, ACLY, ARID4B, XRCC5, ECT2, PSMD5, PUM3, UBE2K, UBC, AGR2, TNFRSF1A, HNRNPU, PDE4B, DENND5B, GPATCH8, RPL23A, PAPSS2,
TCOF1, CEP128, ZMYND8, THOC2, SPC25, FADS2, RBMS1, UBR1, VPS72, EBF1, LDHA, HDLBP, HSPA5, MYL6, RPL19, LMNB1, MCU, IPO7, NCAPD2, RPS6, DIS3L2, TMSB10, FLNB, SYNE2, TRPC4AP,
CCND1, MKI67, STT3B, GMPS, KIF18B, ZFHX3, NSD1, GANAB, NSD2, RPS16, ORC3, CERS6, NSMCE2, EIF2AK2, DTNB, GABRB3, ELF3, KDM3B, PAPPA, PAK4, PACSIN2, CYP20A1, GSR, KSR1, PARK7,
RPLP2, CAPNS1, PHIP, MED13, PPP1R9A, IDE, ACBD6, IMMP2L, DPP8, PRR11, KRT8, RPL4, PHKB, IQGAP1, RHOBTB1, BMPR1A, PRPF8, BTN3A3, HNF1A, SNX5, CDC42SE2, NCKAP1, BAZ1B, NUP88, PTGES2,
RPL23, LOC112694756, ELOF1, ANTXR1, HNRNPM, STRN, SUPT16H, TICRR, CHD4, KIF15, NPM1, DLGAP3, DHX57, CAVIN1, EEF2K, RRBP1, PPFIBP1, RPS4X, PSMD1, RECQL, RARS1, UCK2, AMOTL1, PNPT1, MYO10,
ATP13A3, CENPP, ASH1L, SLTM, GNB1, LAMP2, PLEC, ASPM, ACER3, CTSD, LPGAT1, ERC1, SDC1, CREB1, LCLAT1, ZFAND6, CHD1, ZNF146, NLK, PHACTR4, RPS2, MAP2K4, ATP5F1B, TLN1, CD320,
TMED10, ASCC3, KNL1, SEPTIN9, C1QBP, RPLP1, COX4I1, FOXN2, PM20D1, HP1BP3, ATP2A2, KNTC1, IARS1, KIAA0319, MAP7, PUM2, FAT1, PCYOX1, NUP205, PHGDH, S100A6, ACTR3, CSDE1, COX5B, MTDH,
ENOX2, RPL15, ECI1, ROBO1, MUC5AC, MPG, DNAAF5, ABCD3, ERC2, RPL28, H3-3B, RBM15, PLCH1, KMT2A, RPL36, CAPRIN1, UBAP2, PIGL, TTC17, DDX46, PSMD14, PDLIM5, GSTP1, CALR, SETX,
BABAM2, VDAC1, HSP90B1, EIF5B, CCT7, ATAD2, GAPDH, EIF3A, RPS20, RPL37, PSD3, AKR1C3, ROCK2, TOP2A, RPS29, SMC4, HSP90AB1, HNRNPUL1, PARPBP, CDCA2, AURKB, HIPK2, DYNC1H1, ACTG1, SET,
ASAP1, CORO1B, PPP3CA, ZEB1, TPR, XPO1, AGO2, GNPDA1, PTPRA, APRT, NCOA3, SEC11A, FKBP5, VCP, TTC28, MED13L, BRIP1, DNAJC10, RBFOX2, CMIP, PRPF3, KPNB1, MUSK, PA2G4, NFX1,
NT5C2, TCF7L2, GFPT1, ARHGAP11B, SMAD2, COL5A2, KRT81, RPL32, S100A10, MARCKS, SON, AMBRA1, MRPS34, RPL11, PLEKHH2, PDIA4, RPS11, POLR2L, LRRC23, NOL9, CFH, SIN3A, FANCA, TMPO, LIMD1

Gene list: A549 JNJ-7706621 100NM 72H
